Organism: Homo sapiens
Source: Harmonizome dataset Carcinogenome Chemical Perturbation Carcinogenicity Signatures
Set type: small molecule perturbation
Association: gene-small molecule perturbation associations by differential expression of gene following small molecule perturbation
Measurement: gene expression by L1000 assay

Increased expression (16):
RPP38, PLS1, CARMIL1, MAP7, PPARG, LYN, VAV3, AMDHD2, NUDT9, HLA-DRA, STIMATE, LPAR2, CEBPZ, CSK, UFM1, GNA15

Decreased expression (17):
ZNF586, TUBB6, TRIB3, ST6GALNAC2, DERA, CDKN1B, DNAJA3, PEG10, HERPUD1, GNAS, SLC35F2, TENT4A, FBXL12, HIF1A, EGF, OXA1L, FIS1

Gene list: CRCGN014_HEPG2_24H:E15
triprolidine.hcl monohydrate 38.0 um perturbation at 24 h in HEPG2 (Carcinogenome)
